Gene list: Pparg OE mouse GSE2192 sample 862
Species: Mus musculus
Database: Enrichr library Gene Perturbations from GEO
Study: GSE2192
Set type: genes differentially expressed after knockdown, knockout, mutation or overexpression of the named gene
Resource: http://www.ncbi.nlm.nih.gov/geo/

Up-regulated or higher (267):
5031439G07Rik Acaa2 Acadm Aco2 Acsl1 Actb Actc1 Actg1 Adam23 Adh1 Adipor2 Agt Alas1 Aldh1a7 Angptl2 Anxa2 Arf1 Arf5 Arfgap2 Atf4 Atp5c1-ps Atp5f1a Atp5mj Atp5po Atp6v0e2
Atp6v1g1 Banp Basp1 Bgn Capn6 Cavin2 Cct4 Cct7 Cd24a Cd9 Cebpd Cmpk1 Col1a1 Col1a2 Col4a2 Col6a1 Col6a3 Cox5b Cox6a1 Cox7a2l Cox7c Cpne6 Cpt1a Creb3l1 Cs
Cst3 Ctla2a Cyb5a Cyc1 Ddah2 Ddit4 Degs1 Dhrs1 Dnpep Dscaml1 Ech1 Eef1a1 Efs Eif3c Eif3d Eif4a1 Emp1 Ephx2 Etfa F3 Fabp5 Fkbp1b Fkbp5 Foxo4 Fscn1
Ftl1-ps2 Fto Fzd2 Gbp8 Cycs Gm11353 Gm6570 Gnas Got2 Gpc1 Gpr12 Gpr137b Gpr137b-ps Gpr50 Gstm1 Gstm3 Gtf2f2 H1f0 H2-Q10 H3c14 H3f3a Hcfc1r1 Hcn3 Hk1 Hlx
Hprt1 Hr Hsd11b1 Hsp90ab1 Hspa8 Hspd1 Hspe1 Dap Ier2 Ift88 Igdcc3 Inpp4a Kcnj9 Kcnk2 Klf10 Krt35 Krt36 Krtap3-1 Lgals1 Lipe Lmna LOC100503923 LOC100504882 Lpl Lrrc58
Ltbr Lxn Med27 Mgst3 Mrc2 Psap Mthfd2 Mtpn Myadm Mybbp1a Myl12b Naxe Nedd4 Nr4a1 Nrbp1 Nsa2 Nup188 Nutf2 P4hb Pabpc1 Pabpc4 Pcolce Pcp2 Pcx Pdhb
Pdk4 Pex11a Pfdn6 Phb2 Phldb1 Pigs Pik3r2 Pim3 Plat Plin2 Plin4 Plk2 Plk3 Plp2 Pnpla2 Polm Postn Ppa1 Ppia Ppp2r1b Prdx1 Prdx4 Prl2c2 Prl2c3 Psat1
Psd Psg17 Psma3 Psma5 Psmb3 Psmb7 Ptpru Rack1 Rars1 Rbm3 Retn Rgs2 Rnpep Rpl10 Rpl10a Rpl12-ps1 Rpl13 Rpl19 Rpl21 Rpl22l1 Rpl23a Rpl27a Rpl27a-ps4 Rpl28 Rpl3
Rpl37 Rpl5 Rpl6 Rpl7 Rpl7a Rplp0 Rps10 Rps15a Rps16-ps2 Rps18-ps6 Rps2 Rps23 Rps26 Rps27a Rps27rt Rps28 Rps3a1 Rps4x Rps5 Rps6 Rps7 Rpsa-ps10 Rraga Rtraf S100a10
S100a11 S1pr3 Scd2 Selenof Serpinf1 Serpinh1 Spp1 Slc25a1 Slpi Smarcd1 Snrp1c-ps2 Snrpb Snx9 Sparcl1 Sprr1b Sprr2k Sqstm1 Ssr3 St13 Stat5a Stt3b Thap4 Timm17a Tmem250 Tmsb10
Trp53-ps Tsc22d1 Tspo Ttc33 Tuba1b Tuba1c Tubb5 Txnip Tyms-ps Ubb Ubc Ugt1a10 Usp25 Vcan Vwa7 Wdr81 Ybx1

Down-regulated or lower (333):
2210419D22Rik, 4833439L19Rik, Adarb1, Adh5, Aebp1, Agpat5, Ahnak, Akt1, Anapc5, Anxa6, Ap1ar, Ap2a2, Ap3s1, App, Arglu1, Arhgef25, Arl6ip5, Arpc1b, Atg12, Atg16l1, Atp1b3, Atp5f1e, Atraid, Aup1, Bdnf,
Bmi1, Brk1, Bsg, Btg1, Bud31, C1ra, C3, C4a, Calm1, Capns1, Capzb, Cast, Cavin3, Cbx6, Ccn4, Cd302, Cd63, Cdc16, Cdo1, Cfl1, Chd4, Clk1, Clptm1l, Cnpy2, Cog6,
Col4a1, Col5a2, Copb2, Cpne3, Crtap, Cstb, Scp2, Ctdsp2, Ctps1, Ctsa, Ctsb, Ctsd, Ctsl, Cul4a, Cxcl12, Cxcl5, Dbi, Dcn, Dctn1, Ddx17, Ddx21, Dlk1, Dnaaf10, Dpm3, Dync1h1, Ear1,
Ebp, Egln2, Lbp, Ehmt2, Eif1, Eif5, Emb, En1, Eno1b, Nbl1, Erdr1x, Errfi1, Ets2, Ewsr1, Extl3, Fam162a, Fam3c, Fbl, Fbln2, Fhdc1, Fkbp8, Fth1, G6pc3, Gabarapl1, Galnt2,
Gas1, Gas6, Ghrl, Gm10221, Gm10845, Gm12693, Gm14632, GM19491, Gm7676, Gng10, Gng12, Grcc10, Grsf1, Gsk3a, Gsr, H19, H2az2, H6pd, Hacd3, Hint1, Hnrnpd, Hnrnph1, Hnrnpll, Hnrnpm, Hp,
Hsd17b11, Hspa5, Id1, Id2, Idh2, Ier3, Ifi27, Ifitm3, Igf1r, Igf2, Igf2bp2, Igfbp4, Igfbp6, Ihh, Il11ra3, Il13ra1, Il17ra, Il1r1, Itm2c, Itpk1, Jak1, Junb, Jund, Kdm3a, Klf5,
Lamp1, Lamp2, Laptm4a, Lcn2, Ldha, Lgals3, Lmo4, LOC674800, Lpar1, Lrp1, Lrrc8c, Lum, Ly6a, Maf1, Man1a, Map1lc3b, Mat2a, Mbtps1, Mcl1, Mela, Mettl9, Micos10, Msrb1, Mt1, Mt2,
Mtch1, Myh9, Nap1l1, Ndrg1, Ndufv3, Nfil3, Nfkbia, Nisch, Npc2, Npm3, Ear2, Nt5dc2, Nucb1, Nudt4, Id3, Osmr, Oxct1, P4ha1, Pabpn1, Pcdhga10, Pcyox1, Pdcd4, Pdgfra, Pdha1, Pfkl,
Pgk1, Phlda1, Pisd, Pkm, Plac8, Plpp3, Pnp, Pnrc1, Pnrc2, Polr2f, Polr2j, Ppp1r14b, Prdx5, Prkacb, Prpf6, Prrx2, Prss23, Ptgfr, Ptms, Ptov1, Ptp4a2, Ptpn1, Ptpn12, Ptprn, Pttg1ip,
Ptx3, Pum3, Pmp22, Rab34, Rabac1, Rac1, Ralbp1, Rasa3, Rbfox2, Rbm15, Rbm39, Rbm42, Rbp1, Rbx1, Rcl1, Rev3l, Rexo2, Rhou, Rnf10, Rnf149, Romo1, Rpl37a, Rpl39l, Rpl41, Rps11,
Rps24, Rras, Rsrp1, S100a6, Saa2, Saa3, Sar1a, Scd1, Sem1, Serpina3c, Serpina3g, Serpina3n, Sf3b5, Sf3b6, Sfrp1, Sfrp2, Sgpp1, Sidt2, Slc12a2, Slc1a4, Slc25a4, Slc3a2, Slc44a1, Slc6a2, Slc6a6,
Snhg1, Acat2, Socs2, Socs3, Sod2, Sorbs1, Xdh, Sparc, Sphk1, Sprr2a1, Spsb1, Srebf1, Srrt, Srsf2, Srsf5, Srsf6, Ssrp1, Stim1, Supt5, Surf4, Tagln2, Tbc1d1, Tex261, Thop1, Thra,
Tle5, Tmed10, Tmem123, Tmem14c, Tmem160, Tmem165, Tnfrsf1a, Tnip1, Tnpo3, Top1, Top2a, Tpi1, Tpp1, Tpt1, Trim28, Tsen34, Tspan4, Tspan9, Txn1, Txnrd3, Ube2i, Ube2r2, Ugcg, Ugdh, Vcp,
Vkorc1, Vmp1, Wbp1l, Wdr1, Ywhab, Zfr, Zmynd11
